Organism: Homo sapiens
Source: CM4AI KOLF21J CRISPRi Gene Perturbation Atlas, Harmonizome

Up-regulated genes (230):
MLC1 COXFA4L2 DUSP10 ZNF420 KATNBL1 SPOCK2 OR2T8 PCDHAC1 LRRC15 SCRT1 EBF2 MYOM2 ICAM5 SERTM1 MORF4L2 ABCC11 NR0B1 AANAT PADI4 CCNO DNAI2 CPB1 TSNAXIP1 LDLRAD2 INHBE
C5orf52 ZNF441 ALX4 POF1B FOXN3 SIGLEC5 MS4A15 GFAP VAV1 PPP2CB MYMK ANO10 C13orf46 TAF7L PTCHD4 COLEC10 MPP4 OR52N2 C1orf146 FNDC9 GFI1 PARVG ANXA8 SELPLG SNTN
AGTR1 IZUMO4 MAOB IFIT1B H1-6 NACA2 MOV10L1 MS4A13 SFXN3 CTSC EDDM3A RBP4 AQP3 PTPRC LOXL4 AQP7 MYCT1 MRAP2 KRT8 PRAF2 POU2AF2 ADGRG1 ADAD2 NR5A1 TENT5B
GIGYF1 CRYGA CPO CLEC6A LAMP3 SUFU RAMP2 OSBPL10 ATP13A4 NNMT ZNF500 SIRPG SYCP2 COL5A2 COX11 F7 GPRC6A LINC02798 SETSIP GNRHR HLA-DPA1 TMPRSS11D CEACAM16 SPINK13 MYADML2
LEF1 OR10AG1 SMOC2 PTGDR2 S100B BCKDK C15orf62 C6orf89 BAIAP2L1 PCDHB6 LY6G6D ROPN1L KIAA1755 CPLANE2 LHX1 APOBEC3H THTPA GMFG FBP1 PIGB ARL11 CFHR3 TM7SF2 SLC28A1 RLN1
SYCP1 ZNF703 PSMA3 ENTPD8 NIM1K ITIH2 MYOZ3 KCNK15 UGT1A10 CGN SLC26A9 FBXO15 MAK FSD2 ZCCHC12 ALDH1L1 PPP1R3G NMUR1 TRAPPC2B DEFB134 SOSTDC1 TAS2R31 S100G NPY2R SPP1
SUN1 OXGR1 BAAT BORCS5 CLEC9A ULBP1 MINAR2 RAB3C ARHGAP36 MEOX1 FIMP1 ANKRD55 SIGLECL1 PLET1 MEAK7 DGAT2 BDKRB2 MUC17 CFAP141 CCDC170 TMEM156 PCDHGB5 H3C13 GBP3 LOC124903233
TSPAN14 OR9Q1 CEACAM20 UBQLNL OCEL1 SPMIP4 CUL4B ADAM18 FKBP7 ARHGEF35 WFDC13 HSPA6 PRG2 KCNRG SSR1 SCOC HELT TRIM10 GRIN3A OLIG3 PTPN22 CD163L1 RTBDN FGF23 PARP11
CERKL ADRA2A HBB FKBP3 CAPN9 ITGBL1 FPR2 SLC4A10 DCT RNF222 CEP85L DNAI1 TMPRSS11A DIO2 MYL10 SERPINE1 NR2E3 GREP1 ANO3 IGFBP7 MESP1 RPIA COMP RBM4B GJA3
RSPO2 LOC124903372 TSPAN8 PTK2 TREX2

Silenced gene: DCAF8
